BRD-K93229693_2-(2-methoxyphenyl)-N-{4-[5-(3-methoxyphenyl)-1,2,4-oxadiazol-3-yl]phenyl}acetamide_MCF7_24.0_h_10.0_um
Homo sapiens, Harmonizome dataset LINCS L1000 CMAP Signatures of Differentially Expressed Genes for Small Molecules

Set type: small molecule perturbation
Association: gene-small molecule associations by differential expression of gene following small molecule perturbation
Measurement: gene expression by L1000 assay

Increased expression (39):
HSPA1A, MAFF, CXCL8, ATF3, APOBEC3B, PPP1R15A, TRIB1, S100P, KYNU, RHOB, OPN3, FOSL1, PHGDH, JUN, ATP1B1, TACC2, KLF6, NFKBIA, HMOX1, CD55, DUSP4, RELB, DUSP5, AKAP12, ANKRD10,
VCAM1, NAMPT, IRS2, LPL, TRIM16, TXNRD1, GADD45A, PHLDA1, NFIL3, DDIT4, 1060P11.3, SLC7A11, ZFP36, SQSTM1

Decreased expression (23):
TRIM22 GNAS TSPAN13 SDC2 HLA-DQA1 CDH1 KRT5 SRSF1 RFTN1 ENPP2 KRT6A GTF2A2 EZR TNFSF10 PROM1 S100A9 SH3BGRL SPON1 PRKCD VCAN KCNJ2 CXCL10 FGFR3
